# KRTCAP2

Organism: Homo sapiens
Source: Harmonizome dataset LINCS L1000 CMAP CRISPR Knockout Consensus Signatures
Set type: gene perturbation
Association: gene-gene associations by differential expression of gene A following perturbation of gene B
Measurement: gene expression by L1000 assay

keratinocyte associated protein 2.  (NCBI Entrez Gene Database, 200185)

Increased expression (249):
HOXC6, RPS4Y1, NOTCH2NLA, DEGS1, CDCA4, EIF1AY, KDM5D, CCNF, NOTCH2, ZBTB18, MAP7, SLIT2, PTPRD, EFNB2, SLC37A4, GNAS, TSPYL5, LGR4, SLC3A1, NPY, DPYSL2, CDKN1B, CCDC92, ABCC4, NR2F2,
EML3, TPSAB1, KIF20A, HMGB3, MOK, PDGFRA, TUBGCP3, PTP4A2, SKP2, ARHGAP29, ZBTB20, CDC25B, NETO2, RRAGA, GTSE1, MAGED1, CTBP2, ERLIN1, PENK, GALNT11, TEX30, HMGB2, CLGN, ALDH7A1, FIS1,
HAUS3, DNMT1, TACC3, GLOD4, RPA1, NAV3, IRX5, LGALS1, FADS1, PDGFC, PLCB3, GUSB, LDOC1, KANK2, AKR7A2, LAMB1, SERPINE2, SLC75A1, TENT5C, NPY1R, DDX3Y, FOXM1, PRC1, HOXC10, IGFBP1,
REEP1, NEK2, CCP110, MACROD1, TYMS, KCND3, HNRNPR, ENPP1, DDAH1, INSIG1, CIT, NSD2, LMNB2, EMP3, USP1, NCAPD3, BICC1, RAPSN, PITX3, GAS1, SMC4, SYNE1, NID2, OTUD4, APOD,
KANK1, LAMP5, KIF14, UPF3A, SACS, HNRNPA2B1, ARL6IP1, SKIC2, ADGRA3, RTN3, PSD3, CBX5, MMP1, GPSM2, SHLD2, HELLS, SUV39H1, FASN, THAP12, COL4A3, PAXIP1, TBL1X, HNRNPD, CDC7, THAP11,
CRY1, ICMT, RUFY3, ANXA6, HMGB1, RACGAP1, KCTD12, NUDT11, MSANTD2, RAD21, LRP8, ADGRG6, SIDT2, TBC1D12, WWTR1, SCAF4, NBPF10, SMARCA4, ZNF217, PRKCB, PNKP, USP48, LBR, LEPR, DYNLL1,
KLF10, SLCO1B3, TBC1D16, DNAJB14, ASRGL1, PPP3CA, SOCS5, CCND2, GEMIN4, SRPX, HADHA, CEP170, TSPAN12, TSPAN4, RBM15, CYP1B1, TARDBP, GAS6, NFIB, SLC27A5, ATMIN, SLC20A1, MAMLD1, APLP2, C2CD5,
CPSF1, TOP2A, TNK2, ZNF329, YKT6, SMAD7, ATP8B1, ANP32E, WASHC4, TOP2B, EFHD2, TRIO, ELAC2, ING3, POLE2, IMPA2, TSPYL1, GLB1L2, NNMT, MAD2L1, PTPN13, CCNB2, PPP1R14B, ELK3, ELN,
AHNAK, TOB1, ISYNA1, NAA40, RAP2A, DACH1, FEN1, XYLT1, SAC3D1, DNMT3B, ANKRD11, HAS2, PCP4, DHX15, MYB, KIF11, LOC283683, SUZ12, NUDT9, WDTC1, TECR, ADCY9, USP22, WDR7, VRK1,
MDC1, BMI1, PDE10A, KIF1A, EI24, HERC2, BAHCC1, LGR5, SSH1, GNA11, ATF1, ELOVL6, ANPEP, MPRIP, NELFB, DBF4, RPIA, ADAM9, TBCD, KAZN, ZW10, ISL1, SLC26A2, ARHGAP19

Decreased expression (249):
RGCC, S100A8, CSTA, IFI27, ATF3, CA2, S100A9, H2AC6, ISG20, ALOX5AP, S100P, MX1, CXCL8, POLDIP2, LTF, SSBP2, KRT13, XIC, TACSTD2, ANXA1, CDKN1A, IL32, CAMK2N1, ISG15, CCN2,
IFI44L, RCAN1, MAL, SLPI, ADM, SPRR3, IFI44, ATP6V1D, KRT17, FXYD3, LAMP3, LY96, IFI16, ETHE1, RNASET2, TPM4, CD59, TNFSF10, LY6D, AKR1B10, CLEC2B, KYNU, IL1RN, CD55, SERPINA1,
TUBB2A, S100A7, KRT6A, NCF2, GPRC5A, ELL2, ABLIM1, FABP4, SAMD9, ID3, IFIT1, KLF6, EIF2S3, HSPA6, SLC6A14, LYZ, CEACAM6, ASNS, RELB, CADM1, RRS1, CPE, PPP1R15A, CLTB, SPRR1B,
CEACAM1, MAGEA3, OAS2, PI3, PTK2, CLDN7, LPAR6, ENTPD1, PEA15, KRT18, NEBL, SERPINB1, PMAIP1, H2BC5, LCP1, S100A2, CD74, IFIH1, MCL1, MVP, IFIT3, TREM1, SAT1, TSPAN1, RHOB,
KRT7, KRT81, IRF7, IFI6, CD40, S100A14, SH3GLB1, CYP4B1, BLVRB, EGR2, UBE2L6, RSL1D1, AIM2, TAGLN2, TRIM22, MUC5B, ALOX5, GABRP, ITGA6, S100A12, AKAP12, NEDD9, TMEM230, UPP1, FOXO1,
ACTG2, PDZK1IP1, HLA-B, SLC2A1, GDI2, RNF167, JUNB, CSRP3, CLCA4, DAZAP2, ARHGEF3, BCL2A1, GRB7, BEX4, CX3CL1, LTB, CD86, IFITM1, TFRC, TRIM16, HSPD1, TARBP1, KIF5C, MX2, KLF4,
USP18, SP110, SP100, AGPS, HBB, GYPC, APOBEC3A, CD53, SLC4A1, KRT16, CD52, MUC5AC, HLA-DRB1, MED6, RALB, KLF7, SCNN1A, MME, COG7, HERC6, KRT23, TM4SF1, MMP10, TMEM45A, IRF9,
KRT6B, KPNA4, HSPA1A, CSRP1, GIMAP4, PIGP, GPNMB, GBP2, PSAP, CITED2, F3, VAMP8, IRF6, HYAL1, C1S, HSPB1, SYNGR2, LCN2, PLSCR1, THBS2, SPRR1A, ADPRM, SLC5A6, P4HA2, DEFB1,
PRKCH, TCIM, ITGAM, FOSL2, TP53I3, HBEGF, ALDH5A1, SCEL, ORM1, CTSS, EVI2A, GNA13, RHCG, CAST, DHRS9, IVNS1ABP, C3, ACP1, RARRES2, HLA-F, CFI, DNAJB9, LYPD3, HACD3, GASK1B,
RSAD2, CXCL5, REEP5, ECM1, USP15, HSPH1, TSPAN8, SERPINB5, PHF11, NRN1, ZFP36, COG5, CCNB1IP1, ZNF277, C5AR1, KRT5, FOSB, IFI35, IL1R2, VNN2, ROBO1, ZYX, MAGEA12, MT1X

Link: https://ncbi.nlm.nih.gov/gene/200185
